Gene set: MCF7 SIRTINOL 10NM 24H
Species: Homo sapiens
Database: Enrichr library Sciplex Drug Perturbation Signatures 2025
Set type: genes differentially expressed after treatment with a drug or compound
Resource: https://jaspar.elixir.no/

Up-regulated or higher (499):
PHC3, TPT1, LOC102724023, GLRA3, DYRK1A, CDK17, MSI2, RCL1, PITPNC1, CLU, GPRC5A, IGF1R, ZNF346, MYH9, NRG3, AP1B1, PARD6B, XPO6, SLC11A2, TMEM141, BCAR1, CNKSR3, FZR1, ADNP, LRP1B,
RORA, WEE1, RAP1B, NAV1, IMPDH2, SKAP2, ECE1, BCL9L, IARS1, GNPNAT1, FOS, GTF2F2, GXYLT1, LATS1, ELAPOR1, COBL, RC3H1, BTN3A3, MAP3K1, UBR5, ABHD2, GPHN, MAP3K3, FRMD8, RNF115,
DOCK8, CDPF1, MELK, DENND4A, SPOPL, OS9, IGSF1, PRLR, CCNY, MORF4L1, DENND1B, RPLP1, VEZT, RPL18, PREPL, SYT7, RPS14, KANSL1, PDE8A, VCL, OSBPL9, FOXO3, IRS1, JAK2, KDM2B,
TOB1, ERC1, BARD1, ZDHHC17, FUCA2, DCAF4, ZKSCAN1, UBE2D2, PACSIN2, ZFHX3, COX6A1, ACTN1, TPM4, CST3, BRF1, LRRC58, POGZ, HIGD2A, TFF1, TMEM87B, FUT8, RPS12, PRAG1, DHCR7, XRCC5,
RNASE12, RPL19, GANAB, ITGAV, TTC17, EGR3, ST3GAL1, STARD13, IGFBP5, SEPTIN9, CSRP1, MAP2K5, ASH1L, ITGB5, MRPS18B, DNM1L, SAR1B, YY1, DIAPH1, AHNAK, GAN, ELP2, SMC6, EZR, EPS15,
NT5DC1, CCT2, PCSK6, PABPC1, RPS21, RPL37, USP32, PSD3, NFATC2IP, TASOR2, SMURF2, SSR1, BRD3, MYO9A, SH3D19, LPCAT3, KDM4C, DSTYK, CELSR2, NR4A3, NHS, CMBL, LDLRAD3, EPB41L1, SREBF2,
ARPC2, KIF1B, UBR3, ZDHHC7, BRIP1, FTH1, TRRAP, CTNNA3, CUX1, MEGF9, EZH2, B4GALT1, MAML3, FRMD5, HLA-A, LMCD1, TSPAN12, SMIM14, CSNK2A2, MYADM, DIP2C, NUP107, MYO9B, SGMS1, SACK1H,
ERC2, APP, AHCTF1, RHOBTB3, RPS11, RPL7A, RPS17, SETD2, PIGU, LITAF, SPTSSB, AKAP1, TRA2A, DSTN, IDH2, TBL1XR1, JAK1, ULK1, ERRFI1, CEACAM6, FBXO34, DDX24, RMDN3, RPL3, MYL12A,
WDR44, NSD1, MAGED1, ANKFY1, LAMA5, GOT2, SFTPA2, FAM133B, ZNF148, ACOX1, ANXA2, IMMP2L, P4HA1, COX10, MAGI3, SSR4, TET3, BCLAF1, CALCR, HSP90B1, NUP210, RPL30, SEZ6L2, TGOLN2, PRKDC,
PIP5K1A, BAZ1B, RRP1B, SOBP, TLK1, GPHRA, BRAF, RPS6KA3, FNBP1L, THADA, FAF1, RPS29, HSF1, ARGLU1, STAT1, PAWR, WAC, PERP, HNRNPA2B1, ZBTB20, MTDH, PFKFB3, MACF1, HRNR, EIF2AK1,
NOCT, ZRANB3, ERBB4, PRICKLE2, SEMA3C, SNTB2, RPL11, ADGRG6, STX12, ATXN7, AGR2, ASF1B, TMED10, RPL13A, GNGT1, LYRM4, AGPAT3, ACVR1B, ANKRD17, DDTL, TMEM164, CALR, PATJ, RPLP0, FTL,
HNMT, ATP9A, DPP8, HIF1A, BRWD1, UBE2T, PSMB5, COPB2, RPSA, NT5DC3, OCLN, ZHX2, MUC16, HS6ST1, TBC1D16, CEMIP2, GPBP1, BACE1, QRSL1, MORF4L2, ARL6IP1, APRT, RPS6, FEM1B, RPLP2,
EXT1, PTPRK, TOP3A, MPP7, UGDH, ITSN1, CLIC4, RPS18, MLPH, FNDC3B, AKAP9, TXNRD1, SYT10, DSCAM, MBTD1, ZNRF1, ANKRD46, WASL, CADM1, STK40, GNB1, CLIP1, SSBP3, SYNE2, SLC39A6,
ATP1A4, DYM, PIK3CB, PPIB, SYTL2, KRIT1, FAU, ABHD17C, EGR1, UTRN, RPS20, HSPA5, USP15, ATP6AP1, MB21D2, BMPR2, ATP13A2, SPRED2, ATP13A3, PXDN, FAF2, SLC26A2, ATP6V0D1, TESK2, TNKS,
MRPS18A, RSBN1L, MAGT1, LRPAP1, SPPL2A, THBS1, ARMH3, PARD3, POU2F1, R3HCC1L, DPY19L3, THSD4, ETFA, SRSF11, COXFA4, CNOT10, DSPP, MACROH2A1, MDM4, STC2, FOXP1, AKAP11, ACSL3, HS3ST3A1, BAIAP2L1,
NR4A1, PDLIM5, ITPKC, TRAM1, UBE2E2, SH3RF1, RPS3, CHST15, HNRNPF, MRPL13, PPDPF, ASH2L, STK39, NSD3, RFX3, CHD7, PPP1R12A, LMNA, UBE2I, GABPB2, TNRC18, JMJD1C, DLG5, RNF169, CDK13,
DCAKD, LDLRAD4, CCDC47, ROBO1, TSC22D2, DDB2, MPHOSPH8, FERMT2, NUCB2, ATL2, PTGES2, KANK2, HERC4, LMTK2, RUNX1, NUP88, DTNBP1, GLG1, RACK1, STAT3, TRIM37, FAM120A, SRGAP1, SLC22A23, TPM1,
PARP4, EIF2AK3, FOSL2, LRRC1, YPEL2, YEATS2, BASP1, MFHAS1, CNOT6, PRR14L, RPS2, ZNF714, ACTG1, MAPKAPK2, KIF14, PRKAR2A, ATP2A2, RAB10, SUCO, HIVEP3, FUS, HNRNPL, IFI6, MAST4, TUFT1,
BCAS4, DCTPP1, LONRF2, BICD1, PXMP2, PIKFYVE, XIAP, PRKX, GPATCH2, CCNB1IP1, VMP1, EIF2AK2, SEPTIN11, MLXIP, ATP2B1, BFAR, HACD3, ARID1B, SGCG, CD9, RPS5, SBF2, UBR4, DPYD, TMEM87A,
PLEC, HSP90AB1, ACTR3, RPL37A, SLC25A36, YIPF4, NPEPPS, RPL36, CDC42BPA, SYNGR2, LIN52, SFSWAP, KAZN, YWHAZ, NUP133, RNF168, AREG, TBC1D30, TRAPPC1, PSMD1, RBM3, SLC25A2, KLF6, ITPK1

Down-regulated or lower (498):
VPS35 CRADD ZHX3 MRTFA MAP3K2 PSEN1 KRCC1 RNASE3 MPRIP TBL1X SESTD1 PKP4 BCR RASSF8 FGF13 CYRIB LURAP1L STAM2 ZNF652 CUL2 ZFR GSK3B FBP1 TCF12 NLK
MCM3AP N4BP2L2 EIF4G3 H3-3B SMCHD1 UIMC1 HIPK1 MPHOSPH9 KRT19 SNX5 HNRNPAB NBEAL1 APBB2 IDE SAMD12 CENPB ASXL2 STYX EMP2 QKI GAPDH ZMYND8 LGALS3 TMPO GREB1
COG7 WWOX GNAQ MRC2 GRN CDC14A CELSR1 VPS39 GPATCH8 PKM NELFE ISG15 PHLPP2 NPAS3 NAALADL2 BCL2 MACROD2 YLPM1 STRN3 SUMF1 TOP2B PRPF6 GALNT6 INPP4B NUCKS1
SIL1 TCERG1 VDAC2 EXOC4 BRCC3 FREM2 CDK4 UBA6 TEX14 RAP1GDS1 ERGIC1 DERL1 ACACA MPHOSPH10 TMTC2 PACS1 SLC38A9 TUBB4B UNK GATA3 CNTROB PPP6R2 ILRUN NUMB TOP2A
ATAD2B PCBP3 SUB1 CCNF PBX1 NIPSNAP1 PSMB2 BMP7 RBL2 SMARCC2 REST ZNF212 KRT8 SNX4 INVS CACNA1C KMT5B TRIP12 RHOC CSDE1 SACK1B GATAD2B XPO5 AP1G1 CADPS2
SSBP1 ATF7IP ESR1 CDIN1 RNF38 TUBA1B ADAMTS19 SFPQ PPM1H WWP1 VKORC1L1 RAD21 FGF12 NACC1 TAF7 UBL4A CTNND2 PPFIA1 MED13L ILF2 IPO7 RNF213 SLC35E1 APPBP2 MUSK
ERBB3 ZFP36L1 ANK3 ARID2 NEMF ATXN2 BPTF KIF13A ALKBH1 VPS29 POM121C TATDN1 HNRNPC SUMO2 ZC3H13 ANKRD50 HSP90AA1 CMTM4 PRDX5 SLC31A1 ASPM AKAP13 ADAR CEP104 NFX1
TRIM33 CBL COPB1 SMAP1 MED27 TMCC1 RAI1 STK24 PPP2R5E ZNF804B SMC4 TLN2 EPC1 UBXN7 ATP6V0B FCHO2 TJP2 FAM193B RTN4 TOM1L2 XRCC6 SHROOM3 CPEB3 USP34 CDC42BPB
CUL5 PALS1 NUMA1 EIF2B3 ANO10 PRKD2 INIP DGKZ TP53BP1 PSPC1 UBE3C FANCC SNX8 DHX15 RANBP9 PCDH7 AOPEP RPS24 TMEM205 UBC ABCA12 NR2F2 TET2 FRMD3 CHD4
TSC2 PSMD2 DCDC2 DLG1 RREB1 NUP62 DDAH1 PARP1 HECTD1 FNBP1 UBA52 MYO1D DCPH1 RPS6KA5 MLLT3 MTF2 AFAP1 BIRC6 COP1 KDM2A HP1BP3 FRYL UBE2V2 CKAP5 MAPK8
PCBP2 POLG2 QSER1 MYO1B CSE1L ANAPC16 DEPDC1B MAP2K2 HACE1 NUP153 GNA12 SERINC3 LRMDA ZNF146 UBXN4 NR2F6 MECOM ST8SIA6 RPS4X COPE DNAJC5 SULF2 HECTD4 SNX24 ANKRD11
SMYD3 DYNLL1 SMURF1 SET RNF216 ZDHHC20 DCAF7 KYNU KCNK6 ARHGAP29 ZNF251 CHFR ABCC5 SERP1 NHP2 MBNL1 NFIB SPOP ZNF718 SYNJ2 KIF5B DNAJB1 TRPS1 HMGB1 CNOT2
LRBA MXD4 VAV3 DNAJC22 DENND4C PRDX2 DDX42 NOTCH2 CSPP1 SAMD1 EMSY TEX10 PRR11 KMT2C BAZ2B AFF1 POC1B SPATS2 MSL2 SLMAP NCKAP1 SLC35E3 ANAPC7 SOS2 ARHGAP5
BRD4 MARK3 IGSF3 SQLE HNRNPU PITPNA MKLN1 ZZEF1 RNF13 SMAD2 TCF7L2 PDS5A LCORL MED25 TCF20 NRP1 STRBP GFRA1 WDFY2 TMEM245 COX6C RGS3 ATF7IP2 SBNO1 PTRH2
SCAF11 CAPNS1 RAB28 PPM1G CHD6 PLEKHA5 MAPK6 LY6E KPNB1 SUCLG2 NSMCE2 STAP2 MKI67 EPS15L1 THRB ELOF1 TERF2IP MON2 ATP6V0E1 KIF27 SLC24A3 SON NIPAL2 PRKCA E2F6
GRHL2 FER CAMTA1 RABEP1 PLXNA4 PIBF1 KIAA1671 NGLY1 CENPF EEF1A2 SYCP2 NR6A1 MISP PTPRG STK11 SCML2 KDM1A MARCHF6 HECW2 JARID2 TP53 PCCA DNAJC13 PRP4K PRKD1
PI4KB LYPLA1 CENPP YTHDF2 EPHA6 KDM5B RSBN1 TMX1 PPP4R3A PPP2R2D ATE1 PCNT DIDO1 PARD3B SUPT6H RAB2A ATF5 BTRC TYW5 CLTA NAP1L1 SDK1 KIAA0319L HIP1 TPR
INSIG1 DNMBP NCOA3 WDFY1 MALRD1 POLR1A MCM4 WDR62 NCOA1 DDX56 STK38 TMED9 CARM1 REV1 EPC2 DENND1A TRA2B RNF150 SEL1L IVD OSBPL10 ZER1 PDSS2 HEATR6 MZT2B
DLGAP3 PBX3 HSPB1 NCKAP5 DNAJC1 NFAT5 TBC1D5 PTPN4 TPD52L2 TENM3 GID8 FLOT1 UACA ASCC3 SMARCC1 WDR73 YWHAE KPNA2 ATRX NBPF19 GRB2 PRKCH CTTN HEXB PLXDC2
RPRD2 RBM14-RBM4 SERPINA2 PMEPA1 TNPO3 ZFAND3 ANKRD28 UBXN2A USP13 MEAK7 CCND1 KIF21A OXR1 GTF3C2 TMEM41A KRT18 STAU1 SLC4A7 SRSF4 TUBGCP2 TMEM65 PTK2 TAF15
